Organism: Mus musculus
Source: Enrichr library RNAseq Automatic GEO Signatures Mouse
Set type: genes differentially expressed between conditions of a GEO RNA-seq study

Up-regulated or higher (250):
2900026A02Rik, AA986860, Abcc1, Abhd17c, Acer3, Acvr1b, Ahcy, Alas1, Als2cl, Anxa3, Aplp2, Apobr, Por, Arhgap27, Arhgef2, Arl4c, Arpc1b, Atp10b, B3gnt3, Bace2, Bhlhe40, Bsg, Btg2, C1qa, C2,
Cadm1, Capn2, Cblc, Cbr2, Cd14, Cd300c2, Cd44, Cd74, Cd81, Cdh1, Chd7, Chrnb1, Ckmt1, Clec5a, Clic1, Clmn, Clu, Coro1a, Cp, Csnk1e, Ctnnb1, Ctsa, Ctsb, Ctsh, Ctss,
Ctsz, Cx3cl1, Cxadr, Cxcl16, Cxcr4, Cyfip1, Dag1, Dapp1, Diaph1, Dnaaf9, Dtx3l, Lbp, Elf3, Elf4, Emp2, Eno1, Entpd8, Ephb3, Ermp1, Ets1, Eya2, Fam107b, Fam3c, Fmnl3, Fosl2,
Foxp4, Fxyd6, Gabrp, Gm12663, Gm19587, Gm38356, Gpr137b, Gprc5a, Gpx2, Gsdmc2, Gsdmc3, Helz2, Hk1, Hs6st1, Icam1, Idh1, Ier5, Ifitm2, Il10rb, Iqgap1, Irf2bp2, Isoc1, Itgal, Itgb4, Jup,
Kcnk5, Kctd12, Kif21b, Kif26b, Kif3b, Klf10, Klf3, Krt15, Krt19, Krt4, Lad1, Lama5, Laptm5, Lasp1, Lfng, Lgals3, Lgals3bp, Lgmn, Lipa, Lrg1, Lrrfip1, Lsr, Ltb, Ltbp2, Ly6a,
Ly6e, Lyz2, Mal2, Man2b2, Map3k9, Mapk13, Marcksl1, Mcm6, Mdfic, Meis3, Mfge8, Mgat3, Mgat5, Mgst3, Mmp15, Mpeg1, Myl12b, Myo1e, Naip2, Nedd9, Nfatc1, Nfkb2, Nfkbie, Nhsl3, Nt5c2,
Osbpl3, Osmr, Padi2, Pam, Panx1, Parm1, Parp14, Pde7a, Pdxk, Pigr, Pik3r3, Pkm, Plagl2, Plcg2, Pld2, Plekhb2, Plekhg3, Plscr3, Plxna1, Plxnb2, Ppp1r9a, Mbp, Prmt2ip, Ptprc, Rac2,
Rac3, Rara, Relb, Rflnb, Rgs19, Rin3, Runx1, Runx3, S100a11, Scnn1a, Sdc1, Sdc4, Selplg, Sema3f, Sgpl1, Sh3pxd2b, Shisa5, Shkbp1, Sik1, Gda, Slc39a1, Slc39a4, Slc40a1, Slc60a1, Xdh,
Sox4, Sp110, Sp140l2, Specc1, Spi1, Spint1, Sppl2a, Srgn, Stat3, Steap2, Steap4, Sycp2, Synpo, Szrd1, Tacstd2, Tanc1, Tbl1xr1, Tcirg1, Tgfbr2, Tgif1, Tgm2, Themis2, Tjp3, Tlr2, Tmc4,
Tmem176a, Tmem63a, Tnfsf10, Tnip1, Tns3, Tpm3, Traf3, Traf4, Trim31, Trim8, Tspan14, Tspan4, Tspo, Ttc9, Ttyh3, Tyrobp, Ugt2b34, Unc93b1, Vill, Vtcn1, Vwa5a, Wfdc2, Zdhhc13, Zmiz1, Znrf1

Down-regulated or lower (250):
2610005L07Rik, 9530002B09Rik, Abcb6, Acad8, Acrv1, Aldh18a1, Aldh6a1, Anxa6, Arfgap3, Arhgap28, Arhgap8, Arl3, Arl6ip4, Asb16, Asns, Atf4, Atf5, Atg13, Atp12a, Atp6v1c2, Axin2, BC003331, Bcas3, Bcat2, Bckdha,
Bckdk, Bend5, Bet1, Bmp7, C1rb, C1s2, Camsap3, Ccdc149, Ccdc167, Ccpg1, Cdk5rap3, Clpp, Cnn3, Coa8, Col4a4, Cope, Coq9, Ctns, Cux2, Cyb5b, Dad1, Dbt, Derl3, Dgcr6, Dhdds,
Dnajb9, Dohh, Eaf2, Edem2, Eef1akmt3, Eef2k, Ehhadh, Ergic2, Erp44, Fam184a, Fau, Fcgbpl1, Fermt2, Ficd, Fkbp11, Fkbp2, Gars1, Gata3, Gata3os, Gata3un, Gatd3a, Gcat, Gcdh, Get4, Gk5,
Gle1, Gm10163, Gm10709, Gm1110, Gm11894, Gm12872, Gm12876, Gm15427, Gm15772, Gm17131, Gm4149, Gm45038, Gm5148, Gm5874, Gm8199, Gm9625, Gm9726, Gmppb, Gnmt, Gpt2, Grk1, Gstm2, H13, Herpud1, Hmgn5,
Hoxb9, Hspb6, Ica1, Ift20, Ilk, Iqgap2, Irs4, Itpk1, Kdm1b, Khdrbs3, Kyat1, Kyat3, L2hgdh, Lamtor2, Larp1b, Larp4, Lins1, Lman1, Lysmd1, Lyz3, Macrod1, Magt1, Man1a, Man2a1, Mars1,
Mccc2, Mien1, Mmut, Mrap2, Mrgpra1, Mrgpra6, Mrgprc3-ps, Mrgprc7-ps, Msra, Msrb1, Mt1, Mt2, Mt3, Mthfd2, Ncdn, Ndufa1, Nphs1, Nudt22, Nxpe3, Oat, Olfm1, Pate9, Pbsn, Pdia6, Pecr,
Pex11g, Pex5, Phf19, Phgdh, Pi15, Pla2g12a, Plcxd2, Plpp5, Pomgnt1, Ppp1r36, Ppp3ca, Prdx6-ps2, Prkab2, Prodh, Psen2, Lars1, Ptprq, Pycr2, Rab3d, Rabac1, Rffl, Rhbdd3, Rnf149, Rnf5, Rorb,
Rpl10a, Rpl11, Rpl18a, Rpl31, Rpl32, Rpl37, Rpl38, Rpl9-ps7, Rps21, Rps26, Rps28, Rps3a2, Rps3a3, Rps5, Sars1, Satb1, Sec61b, Sec61g, Selenos, Serf2, Serp1, Sfxn2, Sgms2, Slc18a1, Slc22a1,
Slc25a28, Slc39a7, Slc7a1, Slc7a5, Smpd2, Sod1, Spcs2, Spcs3, Spire1, Srp68, Srp9, Srpra, Ss18l2, Stat5a, Stx5a, Sugp1, Suox, Tbx3, Tcaf1, Tcaf2, Tcf7, Tesk2, Tfdp2, Tgm4, Timm17b,
Tmed9, Tmem160, Tmem242, Tmem258, Tmem97, Tmod4, Tpd52l1, Tpm3-rs7, Trabd, Traf1, Trnau1ap, Tspyl2, Uba5, Uba52rt, Uba52, Ufl1, Wdr45, Xk, Yars1, Yipf2, Zcchc17, Zdhhc3, Zfp488, Zfp697, Zfp9

Gene list: Transdifferentiation Resistance Castration-Resistant Prostate GSE92721 5
Study: GSE92721
